Gene list: CPC006 U937 6H-tgx-115-160.0
Species: Homo sapiens
Database: Enrichr library LINCS L1000 Chem Pert
Set type: genes differentially expressed after treatment with a drug or compound
Resource: https://clue.io/

Up-regulated or higher (82):
- BICD1 (BICD cargo adaptor 1)
- USP15 (ubiquitin specific peptidase 15)
- NSUN5 (NOP2/Sun RNA methyltransferase 5)
- DPT (dermatopontin)
- CLEC16A (C-type lectin domain containing 16A)
- DDX31 (DEAD-box helicase 31)
- ACAA2 (acetyl-CoA acyltransferase 2)
- KRT4 (keratin 4)
- ADAMTS7 (ADAM metallopeptidase with thrombospondin type 1 motif 7)
- ATP1B1 (ATPase Na+/K+ transporting subunit beta 1)
- TAOK2 (TAO kinase 2)
- CYLD (CYLD lysine 63 deubiquitinase)
- KDM4B (lysine demethylase 4B)
- CD163 (CD163 molecule)
- FZD9 (frizzled class receptor 9)
- IMPG1 (interphotoreceptor matrix proteoglycan 1)
- WSB1 (WD repeat and SOCS box containing 1)
- IL6ST (interleukin 6 cytokine family signal transducer)
- DPYD (dihydropyrimidine dehydrogenase)
- MPZL1 (myelin protein zero like 1)
- IPO9 (importin 9)
- DMWD (DM1 locus, WD repeat containing)
- ERG28 (ergosterol biosynthesis 28 homolog)
- SLC25A13 (solute carrier family 25 member 13)
- EI24 (EI24 autophagy associated transmembrane protein)
- CCDC7 (coiled-coil domain containing 7)
- CAPN10 (calpain 10)
- DSCR4 (Down syndrome critical region 4)
- ARG2 (arginase 2)
- SYNRG (synergin gamma)
- PHKA1 (phosphorylase kinase regulatory subunit alpha 1)
- TJAP1 (tight junction associated protein 1)
- POLR3G (RNA polymerase III subunit G)
- GLUL (glutamate-ammonia ligase)
- TMEM230 (transmembrane protein 230)
- TNK2 (tyrosine kinase non receptor 2)
- IL5RA (interleukin 5 receptor subunit alpha)
- ARHGAP6 (Rho GTPase activating protein 6)
- CDC14B (cell division cycle 14B)
- NUDT2 (nudix hydrolase 2)
- MAGI2 (membrane associated guanylate kinase, WW and PDZ domain containing 2)
- GTF2H3 (general transcription factor IIH subunit 3)
- POM121L9P (POM121 transmembrane nucleoporin like 9, pseudogene)
- DCAF6 (DDB1 and CUL4 associated factor 6)
- NPM1 (nucleophosmin 1)
- ASAP2 (ArfGAP with SH3 domain, ankyrin repeat and PH domain 2)
- CLCA2 (chloride channel accessory 2)
- NCK1 (NCK adaptor protein 1)
- CLU (clusterin)
- ENPP1 (ectonucleotide pyrophosphatase/phosphodiesterase 1)
- PKP3 (plakophilin 3)
- GCLC (glutamate-cysteine ligase catalytic subunit)
- LAMP2 (lysosome associated membrane protein 2)
- ETS1 (ETS proto-oncogene 1, transcription factor)
- COPZ1 (coat protein complex I subunit zeta 1)
- PRPF40A (pre-mRNA processing factor 40A)
- APMAP (adipocyte plasma membrane associated protein)
- CYP2E1 (cytochrome P450 family 2 subfamily E member 1)
- CFAP68 (cilia and flagella associated protein 68)
- NUDT21 (nudix hydrolase 21)
- KAT8 (lysine acetyltransferase 8)
- ACSL1 (acyl-CoA synthetase long chain family member 1)
- NRXN2 (neurexin 2)
- BAHCC1 (BAH domain and coiled-coil containing 1)
- CTBP2 (C-terminal binding protein 2)
- TBC1D1 (TBC1 domain family member 1)
- GRIN1 (glutamate ionotropic receptor NMDA type subunit 1)
- CENPS (centromere protein S)
- GRK6 (G protein-coupled receptor kinase 6)
- KLHL26 (kelch like family member 26)
- ITGA4 (integrin subunit alpha 4)
- CCND2 (cyclin D2)
- ATP5MJ (ATP synthase membrane subunit j)
- ADAMTS8 (ADAM metallopeptidase with thrombospondin type 1 motif 8)
- CAPRIN1 (cell cycle associated protein 1)
- AFP (alpha fetoprotein)
- REEP4 (receptor accessory protein 4)
- PWP1 (PWP1 homolog, endonuclein)
- APBA1 (amyloid beta precursor protein binding family A member 1)
- HLA-DRA (major histocompatibility complex, class II, DR alpha)
- ARIH1 (ariadne RBR E3 ubiquitin protein ligase 1)
- MIA2 (MIA SH3 domain ER export factor 2)

Down-regulated or lower (87):
- ABHD2 (abhydrolase domain containing 2, acylglycerol lipase)
- ACTL8 (actin like 8)
- ADAMTS2 (ADAM metallopeptidase with thrombospondin type 1 motif 2)
- ALDH18A1 (aldehyde dehydrogenase 18 family member A1)
- ALDH9A1 (aldehyde dehydrogenase 9 family member A1)
- ALDOA (aldolase, fructose-bisphosphate A)
- ANKRD36BP2 (ankyrin repeat domain 36B pseudogene 2)
- APOO (apolipoprotein O)
- APOOL (apolipoprotein O like)
- ARHGAP35 (Rho GTPase activating protein 35)
- ASAP3 (ArfGAP with SH3 domain, ankyrin repeat and PH domain 3)
- ASMT (acetylserotonin O-methyltransferase)
- ATN1 (atrophin 1)
- ATP2A3 (ATPase sarcoplasmic/endoplasmic reticulum Ca2+ transporting 3)
- ATP8B4 (ATPase phospholipid transporting 8B4 (putative))
- ATRX (ATRX chromatin remodeler)
- ATXN7L1 (ataxin 7 like 1)
- BCLAF1 (BCL2 associated transcription factor 1)
- BCR (BCR activator of RhoGEF and GTPase)
- BTC (betacellulin)
- CA6 (carbonic anhydrase 6)
- CCDC85C (coiled-coil domain containing 85C)
- CCL8 (C-C motif chemokine ligand 8)
- CCP110 (centriolar coiled-coil protein 110)
- CDC25B (cell division cycle 25B)
- CDK1 (cyclin dependent kinase 1)
- CDK6 (cyclin dependent kinase 6)
- CHAT (choline O-acetyltransferase)
- CHI3L1 (chitinase 3 like 1)
- CIB2 (calcium and integrin binding family member 2)
- CLEC1B (C-type lectin domain family 1 member B)
- CNOT8 (CCR4-NOT transcription complex subunit 8)
- COG7 (component of oligomeric golgi complex 7)
- CSNK1A1 (casein kinase 1 alpha 1)
- CYP1A1 (cytochrome P450 family 1 subfamily A member 1)
- DDX18 (DEAD-box helicase 18)
- DEPDC5 (DEP domain containing 5, GATOR1 subcomplex subunit)
- DPP6 (dipeptidyl peptidase like 6)
- EED (embryonic ectoderm development)
- EHD1 (EH domain containing 1)
- EML3 (EMAP like 3)
- EPS8 (EGFR pathway substrate 8, signaling adaptor)
- ETV6 (ETS variant transcription factor 6)
- FKBP8 (FKBP prolyl isomerase 8)
- FXYD5 (FXYD domain containing ion transport regulator 5)
- GFRA2 (GDNF family receptor alpha 2)
- GMCL1 (germ cell-less 1, spermatogenesis associated)
- GNA11 (G protein subunit alpha 11)
- GPLD1 (glycosylphosphatidylinositol specific phospholipase D1)
- HCG4 (HLA complex group 4)
- HEMK1 (HemK methyltransferase 1, mitochondrial release factors N(5)-glutamine)
- INAVA (innate immunity activator)
- ITGB3 (integrin subunit beta 3)
- KAT7 (lysine acetyltransferase 7)
- KHDRBS3 (KH RNA binding domain containing, signal transduction associated 3)
- LINC00588 (long independently transcribed non-coding RNA 588)
- LPGAT1 (lysophosphatidylglycerol acyltransferase 1)
- MELK (maternal embryonic leucine zipper kinase)
- NR2F6 (nuclear receptor subfamily 2 group F member 6)
- PMPCA (peptidase, mitochondrial processing subunit alpha)
- PNLIPRP2 (pancreatic lipase related protein 2 (gene/pseudogene))
- POLR1HASP (POLR1H antisense, pseudogene)
- PRY (PTPN13 like Y-linked)
- RFX5 (regulatory factor X5)
- ST3GAL6 (ST3 beta-galactoside alpha-2,3-sialyltransferase 6)
- TLE1 (TLE family member 1, transcriptional corepressor)
- TNFRSF4 (TNF receptor superfamily member 4)
- WASF3 (WASP family member 3)
- XBP1 (X-box binding protein 1)
- ZNF783 (zinc finger protein 783)
- ZNF79 (zinc finger protein 79)
- ZNF821 (zinc finger protein 821)
- ZNF839 (zinc finger protein 839)
- ZNF84 (zinc finger protein 84)
- ZNF862 (zinc finger protein 862)
- ZNF93 (zinc finger protein 93)
- ZNHIT1 (zinc finger HIT-type containing 1)
- ZNHIT2 (zinc finger HIT-type containing 2)
- ZNHIT6 (zinc finger HIT-type containing 6)
- ZNRF4 (zinc and ring finger 4)
- ZP2 (zona pellucida glycoprotein 2)
- ZPBP (zona pellucida binding protein)
- ZRSR2 (zinc finger CCCH-type, RNA binding motif and serine/arginine rich 2)
- ZSCAN12 (zinc finger and SCAN domain containing 12)
- ZSCAN16 (zinc finger and SCAN domain containing 16)
- ZYX (zyxin)
- ZZEF1 (zinc finger ZZ-type and EF-hand domain containing 1)
